Gene set: CRCGN016_MCF10A.WT.HP_24H:D02
Species: Homo sapiens
Database: Harmonizome dataset Carcinogenome Chemical Perturbation Carcinogenicity Signatures
Description: 1-hydroxyphenazine 33.33 um perturbation at 24 h in MCF10A.WT.HP (Carcinogenome)
Set type: small molecule perturbation
Association: gene-small molecule perturbation associations by differential expression of gene following small molecule perturbation
Measurement: gene expression by L1000 assay

Increased expression (19):
- ALAS1 (5'-aminolevulinate synthase 1)
- CDPF1 (cysteine rich DPF motif domain containing 1)
- MLLT11 (MLLT11 transcription factor 7 cofactor)
- E2F2 (E2F transcription factor 2)
- COMP (cartilage oligomeric matrix protein)
- SSBP2 (single stranded DNA binding protein 2)
- SH3BP5 (SH3 domain binding protein 5)
- BTK (Bruton tyrosine kinase)
- CERK (ceramide kinase)
- BACE2 (beta-secretase 2)
- CASP2 (caspase 2)
- INPP1 (inositol polyphosphate-1-phosphatase)
- ABCB6 (ATP binding cassette subfamily B member 6 (LAN blood group))
- AARSD1 (alanyl-tRNA synthetase domain containing 1)
- CRELD2 (CRELD disulfide isomerase 2)
- COPS7A (COP9 signalosome subunit 7A)
- MOK (MOK protein kinase)
- TTLL12 (tubulin tyrosine ligase like 12)
- CTSL (cathepsin L)

Decreased expression (27):
NCAPD2, ADI1, UBE2C, CIAPIN1, CDC20, PLK1, HMG20B, CCNB1, RNF167, TOP2A, PSRC1, NT5DC2, KDM3A, RPA3, KIF20A, KIF14, ADH5, BASP1, CLPX, AURKA, TOPBP1, THAP11, CENPA, STMN1, ASPM,
POLR2C, CCNA2
